# CRCGN008_HEPG2_24H:J11

Organism: Homo sapiens
Source: Harmonizome dataset Carcinogenome Chemical Perturbation Carcinogenicity Signatures
Set type: small molecule perturbation
Association: gene-small molecule perturbation associations by differential expression of gene following small molecule perturbation
Measurement: gene expression by L1000 assay

disodium 2-({4-[ethyl(3-sulfonatobenzyl)amino]phenyl}{4-[ethyl(3-sulfonatobenzyl)iminio]-2,5-cyclohexadien-1-ylidene}methyl)-5-hydroxybenzenesulfonate 1.27 um perturbation at 24 h in HEPG2 (Carcinogenome)

Increased expression (32):
- CCL2 (C-C motif chemokine ligand 2)
- E2F2 (E2F transcription factor 2)
- UBQLN2 (ubiquilin 2)
- HERC6 (HECT and RLD domain containing E3 ubiquitin protein ligase family member 6)
- CXCR4 (C-X-C motif chemokine receptor 4)
- KLHL9 (kelch like family member 9)
- CARMIL1 (capping protein regulator and myosin 1 linker 1)
- SSBP2 (single stranded DNA binding protein 2)
- GATA3 (GATA binding protein 3)
- IKBKE (inhibitor of nuclear factor kappa B kinase subunit epsilon)
- TIAM1 (TIAM Rac1 associated GEF 1)
- EGF (epidermal growth factor)
- GARRE1 (granule associated Rac and RHOG effector 1)
- NLRP2B (NLR family pyrin domain containing 2B)
- PLSCR3 (phospholipid scramblase 3)
- NSDHL (NAD(P) dependent 3-beta-hydroxysteroid dehydrogenase NSDHL)
- MAP7 (microtubule associated protein 7)
- GPATCH8 (G-patch domain containing 8)
- SRC (SRC proto-oncogene, non-receptor tyrosine kinase)
- CCNF (cyclin F)
- KIF20A (kinesin family member 20A)
- HEBP1 (heme binding protein 1)
- SQOR (sulfide quinone oxidoreductase)
- OAS2 (2'-5'-oligoadenylate synthetase 2)
- DHRS11 (dehydrogenase/reductase 11)
- STXBP1 (syntaxin binding protein 1)
- IKZF1 (IKAROS family zinc finger 1)
- WASF3 (WASP family member 3)
- LPAR6 (lysophosphatidic acid receptor 6)
- FOS (Fos proto-oncogene, AP-1 transcription factor subunit)
- MCUR1 (mitochondrial calcium uniporter regulator 1)
- VAMP7 (vesicle associated membrane protein 7)

Decreased expression (20):
DHRS7, DNAJA3, ADI1, PCNA, SLC7A5, PAM16, ZW10, CASP7, OXA1L, DDX23, CTDP1, ATF5, PCDH17, NRBF2, PCID2, HMOX2, GRAMD2B, CASP3, NECTIN3, MYOM1
